Organism: Homo sapiens
Source: Harmonizome dataset Tahoe Therapeutics Tahoe 100M Perturbation Atlas
Set type: drug perturbation
Association: gene-drug perturbation associations by differential expression of gene following drug perturbation
Measurement: gene expression by RNA-seq

Increased expression (100):
- HSP90B1 (heat shock protein 90 beta family member 1)
- HSPA5 (heat shock protein family A (Hsp70) member 5)
- KRT18 (keratin 18)
- EEF2 (eukaryotic translation elongation factor 2)
- EREG (epiregulin)
- FTH1 (ferritin heavy chain 1)
- FAM13A (family with sequence similarity 13 member A)
- MDM2 (MDM2 proto-oncogene)
- PDIA4 (protein disulfide isomerase family A member 4)
- DSCAM (DS cell adhesion molecule)
- NDRG1 (N-myc downstream regulated 1)
- OGA (O-GlcNAcase)
- H1-0 (H1.0 linker histone)
- TNFRSF10B (TNF receptor superfamily member 10b)
- GPRC5A (G protein-coupled receptor class C group 5 member A)
- KRT8 (keratin 8)
- GOLGA4 (golgin A4)
- CALR (calreticulin)
- PRELID2 (PRELI domain containing 2)
- PLEC (plectin)
- SPTBN1 (spectrin beta, non-erythrocytic 1)
- DSPP (dentin sialophosphoprotein)
- MYH9 (myosin heavy chain 9)
- MBNL2 (muscleblind like splicing regulator 2)
- KDM3A (lysine demethylase 3A)
- HSP90AB1 (heat shock protein 90 alpha family class B member 1)
- RNF43 (ring finger protein 43)
- P4HA1 (prolyl 4-hydroxylase subunit alpha 1)
- RBPJ (recombination signal binding protein for immunoglobulin kappa J region)
- ZFAND3 (zinc finger AN1-type containing 3)
- GFPT1 (glutamine--fructose-6-phosphate transaminase 1)
- NPM1 (nucleophosmin 1)
- UBA6 (ubiquitin like modifier activating enzyme 6)
- SEC31A (SEC31 homolog A, COPII component)
- DDIT4 (DNA damage inducible transcript 4)
- MACF1 (microtubule actin crosslinking factor 1)
- LOC112694756 (uncharaterized LOC112694756)
- GAPDH (glyceraldehyde-3-phosphate dehydrogenase)
- CLTC (clathrin heavy chain)
- WDR45B (WD repeat domain 45B)
- FAT1 (FAT atypical cadherin 1)
- ANKRD11 (ankyrin repeat domain 11)
- HDLBP (high density lipoprotein binding protein)
- VEGFA (vascular endothelial growth factor A)
- ERRFI1 (ERBB receptor feedback inhibitor 1)
- CD2AP (CD2 associated protein)
- PLAUR (plasminogen activator, urokinase receptor)
- SEL1L (SEL1L adaptor subunit of SYVN1 ubiquitin ligase)
- ZFC3H1 (zinc finger C3H1-type containing)
- BTBD9 (BTB domain containing 9)
- NCOR1 (nuclear receptor corepressor 1)
- FHIP1A (FHF complex subunit HOOK interacting protein 1A)
- RAB1A (RAB1A, member RAS oncogene family)
- EIF4A2 (eukaryotic translation initiation factor 4A2)
- ESYT2 (extended synaptotagmin 2)
- CEMIP (cell migration inducing hyaluronidase 1)
- COPB1 (coat protein complex I subunit beta 1)
- COPA (coat protein complex I subunit alpha)
- SUCO (SUN domain containing ossification factor)
- CANX (calnexin)
- FBXW7 (F-box and WD repeat domain containing 7)
- TAF15 (TATA-box binding protein associated factor 15)
- P4HB (prolyl 4-hydroxylase subunit beta)
- AREG (amphiregulin)
- RBM39 (RNA binding motif protein 39)
- DNAJC3 (DnaJ heat shock protein family (Hsp40) member C3)
- CCNY (cyclin Y)
- DERA (deoxyribose-phosphate aldolase)
- KLF5 (KLF transcription factor 5)
- TPM3 (tropomyosin 3)
- TM9SF2 (transmembrane 9 superfamily member 2)
- PIK3C2A (phosphatidylinositol-4-phosphate 3-kinase catalytic subunit type 2 alpha)
- MED13L (mediator complex subunit 13L)
- HELZ (helicase with zinc finger)
- PPP2R2A (protein phosphatase 2 regulatory subunit Balpha)
- CSNK1A1 (casein kinase 1 alpha 1)
- SEC24D (SEC24 homolog D, COPII component)
- MON2 (MON2 regulator of endosome-to-Golgi trafficking)
- MINDY2 (MINDY lysine 48 deubiquitinase 2)
- MCTP2 (multiple C2 and transmembrane domain containing 2)
- TMF1 (TATA element modulatory factor 1)
- RAB6A (RAB6A, member RAS oncogene family)
- GLCE (glucuronic acid epimerase)
- UBR5 (ubiquitin protein ligase E3 component n-recognin 5)
- CDK19 (cyclin dependent kinase 19)
- GSK3B (glycogen synthase kinase 3 beta)
- SETD5 (SET domain containing 5)
- TRA2A (transformer 2 alpha homolog)
- UBR4 (ubiquitin protein ligase E3 component n-recognin 4)
- MKNK2 (MAPK interacting serine/threonine kinase 2)
- DNM2 (dynamin 2)
- ACBD3 (acyl-CoA binding domain containing 3)
- GOLGA2 (golgin A2)
- TXNIP (thioredoxin interacting protein)
- TGFBR2 (transforming growth factor beta receptor 2)
- SRP54 (signal recognition particle 54)
- MXI1 (MAX interactor 1, dimerization protein)
- YME1L1 (YME1 like 1 ATPase)
- OSBP (oxysterol binding protein)
- EEF1A1 (eukaryotic translation elongation factor 1 alpha 1)

Decreased expression (100):
- TMSB10 (thymosin beta 10)
- NPSR1 (neuropeptide S receptor 1)
- MUC6 (mucin 6, oligomeric mucus/gel-forming (gene/pseudogene))
- RPS6 (ribosomal protein S6)
- CD55 (CD55 molecule (Cromer blood group))
- MUC5AC (mucin 5AC, oligomeric mucus/gel-forming)
- PTMA (prothymosin alpha)
- RPL35A (ribosomal protein L35a)
- GMDS (GDP-mannose 4,6-dehydratase)
- TPT1 (tumor protein, translationally-controlled 1)
- NALF1 (NALCN channel auxiliary factor 1)
- ALCAM (activated leukocyte cell adhesion molecule)
- RPS19 (ribosomal protein S19)
- HSP90AA1 (heat shock protein 90 alpha family class A member 1)
- MYO1E (myosin IE)
- ATP1B1 (ATPase Na+/K+ transporting subunit beta 1)
- RPS8 (ribosomal protein S8)
- LOC102724023 (glutamine amidotransferase class 1 domain containing 3B)
- SLC12A2 (solute carrier family 12 member 2)
- RPL34 (ribosomal protein L34)
- RPLP1 (ribosomal protein lateral stalk subunit P1)
- GPHN (gephyrin)
- ANTXR2 (ANTXR cell adhesion molecule 2)
- SOX4 (SRY-box transcription factor 4)
- GRIN2B (glutamate ionotropic receptor NMDA type subunit 2B)
- GREB1L (GREB1 like retinoic acid receptor coactivator)
- FHIT (fragile histidine triad diadenosine triphosphatase)
- TFF1 (trefoil factor 1)
- MUC5B (mucin 5B, oligomeric mucus/gel-forming)
- S100A6 (S100 calcium binding protein A6)
- MT2A (metallothionein 2A)
- RPLP2 (ribosomal protein lateral stalk subunit P2)
- RPL23 (ribosomal protein L23)
- PDE4D (phosphodiesterase 4D)
- PTPRK (protein tyrosine phosphatase receptor type K)
- TFF3 (trefoil factor 3)
- IMMP2L (inner mitochondrial membrane peptidase subunit 2)
- RPS25 (ribosomal protein S25)
- ACTG1 (actin gamma 1)
- RPL31 (ribosomal protein L31)
- RPL36 (ribosomal protein L36)
- RPS21 (ribosomal protein S21)
- FTL (ferritin light chain)
- RPS29 (ribosomal protein S29)
- ITPR2 (inositol 1,4,5-trisphosphate receptor type 2)
- POTEF (POTE ankyrin domain family member F)
- SAMD5 (sterile alpha motif domain containing 5)
- CCND1 (cyclin D1)
- RPS14 (ribosomal protein S14)
- PITPNC1 (phosphatidylinositol transfer protein cytoplasmic 1)
- RNF217 (ring finger protein 217)
- ONECUT3 (one cut homeobox 3)
- HMGA1 (high mobility group AT-hook 1)
- BCAT1 (branched chain amino acid transaminase 1)
- SH3D19 (SH3 domain containing 19)
- CCSER1 (coiled-coil serine rich protein 1)
- RPL8 (ribosomal protein L8)
- RPS23 (ribosomal protein S23)
- RPL37A (ribosomal protein L37a)
- RPS27 (ribosomal protein S27)
- CEACAM5 (CEA cell adhesion molecule 5)
- PHLDA1 (pleckstrin homology like domain family A member 1)
- VCL (vinculin)
- MGST1 (microsomal glutathione S-transferase 1)
- EGFR (epidermal growth factor receptor)
- B4GALNT3 (beta-1,4-N-acetyl-galactosaminyltransferase 3)
- DIAPH2 (diaphanous related formin 2)
- RPL5 (ribosomal protein L5)
- HMGB1 (high mobility group box 1)
- ZFP36L2 (ZFP36 like 2 zinc finger CCCH-type)
- PFN1 (profilin 1)
- MECOM (MDS1 and EVI1 complex locus)
- EPHB2 (EPH receptor B2)
- EIF5B (eukaryotic translation initiation factor 5B)
- HNRNPU (heterogeneous nuclear ribonucleoprotein U)
- MAML3 (mastermind like transcriptional coactivator 3)
- SLC35F3 (solute carrier family 35 member F3)
- CALB1 (calbindin 1)
- LSAMP (limbic system associated membrane protein)
- MTHFD1L (methylenetetrahydrofolate dehydrogenase (NADP+ dependent) 1 like)
- LGALS3 (galectin 3)
- CCDC91 (coiled-coil domain containing 91)
- ROCK2 (Rho associated coiled-coil containing protein kinase 2)
- RAD51B (RAD51 paralog B)
- RPL9 (ribosomal protein L9)
- ABHD2 (abhydrolase domain containing 2, acylglycerol lipase)
- SERPINE2 (serpin family E member 2)
- CACNB2 (calcium voltage-gated channel auxiliary subunit beta 2)
- PPDPF (pancreatic progenitor cell differentiation and proliferation factor)
- RPL27A (ribosomal protein L27a)
- PA2G4 (proliferation-associated 2G4)
- ZBTB20 (zinc finger and BTB domain containing 20)
- GTF2IRD1 (GTF2I repeat domain containing 1)
- PSD3 (pleckstrin and Sec7 domain containing 3)
- RPL36A (ribosomal protein L36a)
- ARID1B (AT-rich interaction domain 1B)
- RPS16 (ribosomal protein S16)
- PTPRG (protein tyrosine phosphatase receptor type G)
- RPS24 (ribosomal protein S24)
- S100A10 (S100 calcium binding protein A10)

Gene list: Ornidazole_LS 180
Ornidazole perturbation in LS 180 cell line (Tahoe Therapeutics)
